# GSK3B_KD_GDS4305_183_human_THP-1 acute myeloid leukemia cell line

Organism: Homo sapiens
Source: Harmonizome dataset GEO Signatures of Differentially Expressed Genes for Gene Perturbations
Set type: gene perturbation
Association: gene-gene associations by differential expression of gene A following perturbation of gene B
Measurement: gene expression by microarray

Increased expression (242):
SERPINE2, ASMTL-AS1, RTP4, MID1IP1, POLA2, GAPDHP32, CD47, CHRM5, LYPD3, SLC20A2, PAX3, PHKB, PRODH2, SBNO2, TMSB15B, LRP5L, RPP40, DYNLRB1, SOAT2, FXYD7, EVC, CDCA4, LGALS3, MFSD6, ARSD,
RFX2, NUBPL, SLC66A2, PPP2CB, UBE2D1, ARHGEF4, BAAT, BBOF1, B4GALT2, LAMTOR2, CEP170B, FGD6, CD180, ARAF, NME7, HUS1, ZNF124, PPP1R13L, RBBP7, WT1, COMMD1, PSMB3, SFTPC, ALOX12B, HOXB3,
APOB, RPS24, PIPOX, TENT5C, ADGRL2, PAEP, SIGLEC5, UGT8, RIBC2, PRKAR1A, SLC22A11, GNA14, ADGRD2, KPNA3, CYP2U1, KIT, DDX42, S100A12, LOC391020, ZNF804A, TUBG2, ZFR2, TAF13, CD93, CARHSP1,
CBY1, POU4F3, ADM, MGAT3, MAP3K4, RAB40A, BCL2A1, HIC2, OR2J2, PLSCR4, NLGN4Y, GRWD1, TBPL1, GUCY1A1, SLA, TBC1D8B, SMG7, ADGRG6, DUSP9, TUBA4B, HNRNPF, NFX1, HCG26, SPART, MME,
DCAF11, SPRY1, IL32, PYCARD, CCDC106, PUDP, WNT10B, DDX3X, BUD31, CERS4, IGSF1, WLS, DLST, PSMB9, KMO, AASS, RIPK4, ROBO1, H1-2, MOB3B, TTTY15, DPYS, BET1L, MERTK, PRDM1,
MEPE, ANKRD13C-DT, PIK3R5, DLK1, DCN, TRIM58, ACTG2, CADPS2, NPM3, GABRR2, CRYBB1, CADM1, FOXN2, DIMT1, MFSD11, CIDEB, CD1E, CD63, ATP7B, DMTN, EGFL7, VRK2, BCL2L10, DRAP1, ZCWPW1,
STEAP1, PPP1R2, MPI, LY6E, IL18RAP, CD33, SNF8, USP5, PSG7, DGKB, RAB4B, CETN1, ENDOD1, VSIG10, HSD17B10, CHAF1A, ERN1, PPFIA3, NDUFS8, TRPV6, NRBF2, PCDHB3, GLYR1, GRM7, SLC31A1,
TMOD2, NKRF, SH3BP1, RPS4Y1, CLEC2D, NALF1, PRKCD, IFIT2, FKBP1B, CINP, TTLL1, LDHB, HLTF, ACTN4, TNS4, CST3, PTPRK, BMP4, USP34, PKN1, LHFPL2, CORT, HOXC6, DGCR11, MMD,
H2AC17, BSN, ARHGEF5, STX8, ABAT, KCNK2, PRSS23, SLCO1B1, KLHDC4, OGDHL, DSE, EMP1, CTNNB1, MMUT, SHC2, ST8SIA2, MAP1B, CSRP2, TPT1, ECE2, MICALL2, PROCR, IRF9, PLEKHA1, CTSV,
AFP, TEX264, TRPM3, MX1, PSG2, ZNF8, CHD5, RPL27A, INTS9, SLITRK5, CLCN2, GEM, EAF2, NDRG4, PSEN2, CDO1, EPS8L2

Decreased expression (234):
AARSD1, ABCA11P, ABCA8, ACSBG2, ADAT1, ADGRA3, ADGRE2, AGPAT3, AGPAT5, AHNAK2, AIFM1, ALDH8A1, AMIGO2, ANKRD36B, ANKRD55, ANKS1A, ANXA4, AOC1, AOC2, APOC1, AREG, ATAD5, ATP10D, AVPR2, BCAR3,
BRIP1, BTBD7, CAMKK2, CAP2, CAPZA1, CAPZA2, CAV1, CBL, CCL22, CCN2, CCNB1, CCNO, CD1D, CD48, CDHR2, CEACAM6, CEP83, CNOT1, CNR2, COG2, COL4A5, CRYGB, CSAD, CSGALNACT1, CSH2,
CST7, CTNND2, CTTNBP2NL, CUL4A, CYP2R1, DBF4, DCAF6, DEFB1, DENND4A, DHRS7B, DHX58, DNASE2, DTX2, EFNA5, EGR3, EHBP1, EIF2AK1, EREG, EXOC5, F13A1, FAM169A, FAM3C, FILIP1L, FLNB, FRG1,
GAB2, GAL, GDF11, GNAT3, GRB10, GSK3B, GTF2H2B, GUSBP1, H2AC14, HCG18, HDDC2, HEATR1, HLA-DMB, HLA-DRB6, HP, HRH2, HSPBAP1, ID1, ID3, IL2RB, ING2, IRF6, IRGQ, ITGA4, ITGAX,
JCAD, KIF13A, KRT8P12, LAMA3, LIN7A, LINC00328, LINC00342, LINC01140, LOXL2, LPAR4, LYRM1, MAOA, MATN2, MBOAT2, MCM10, MDK, MED15, MGC12488, MLC1, MOXD1, MPO, MPRIP, MRPL19, MRPL46, MYH14,
MYL5, NAXD, NCAM2, NDUFB3, NHP2, NIPSNAP3B, NOL12, NPTX2, NR0B2, NRG1, NSA2, NSG2, NUP107, NXT2, OR5I1, OXCT2, PABPC3, PARL, PAX5, PDS5A, PDXDC2P, PDYN, PEX14, PFDN6, PLEKHA2,
PLXNA3, POMP, POU4F2, PPDPF, PPP1R26, PRDX4, PRKAA1, PRPF40A, PRPS1L1, PRSS53, PSMG2, PTGER1, RAB11FIP5, RAI14, RNF103, RNF170, RPGR, RPL26P36, RPL7P52, RPLP2, RPS27L, RPS2P45, RPS6KA6, RRAS2, RUFY2,
S100A2, SAMD9, SCAMP1, SCHIP1, SCML1, SCN11A, SDC3, SEC24C, SEMA3G, SEMG1, SEPTIN11, SERF2, SERPINB10, SERPINB2, SERPINB3, SERPINB8, SERPINI2, SEZ6L2, SLC5A2, SND1, SNX10, SP3, STK38L, STX17, SUPT6H,
TAF4B, TBC1D10B, TBC1D19, TCFL5, TCTN2, TFAP4, THBD, TIMP3, TMEM121, TMPO, TNFSF11, TOM1L1, TOX4, TPM4, TRIM31, TSHR, TSPAN3, TTC28, UTS2, WDR11, WNT5A, YTHDC2, ZBTB44, ZDHHC11, ZFAND5,
ZIM2, ZMYND11, ZNF137P, ZNF160, ZNF177, ZNF223, ZNF280A, ZNF43, ZNF731P

Study: GDS4305
Link: http://www.ncbi.nlm.nih.gov/geo/query/acc.cgi?acc=GDS4305
